FOXD4L3
Homo sapiens, CM4AI KOLF21J CRISPRi Gene Perturbation Atlas, Harmonizome

Up-regulated genes (271):
SERPINE1, OTOP1, ERVV-1, IL17F, IL6R, UTS2, SCG2, OR3A3, TBPL2, GPR12, ACSM5, GCM2, GLUD2, GPR78, LCMT2, LRRC19, HRG, ELOA2, ADGRA1, GLIS2, CYP2W1, TBX3, TMCO2, CCR7, TMEM72,
OPRL1, HHATL, PCDHGB3, GJA10, CRHBP, MRPL27, PLPP4, RAD51AP2, H2AC1, ARMS2, RAB36, C3orf80, ASGR2, TBXA2R, SLC25A15, AP2A1, RNF213, KHDC3L, PIWIL3, TMPRSS12, UGT1A1, ACSM4, ANKRD22, CASQ1, OR13C3,
CXCL11, MAJIN, KRT78, ADGRF5, TRIM8, ZNF648, IL36R, SKOR1, UPK2, SPATA3, IRF1, CHRM4, ZC2HC1B, GABRR1, CCDC71L, KLHL33, MREG, RIN1, HTR3C, GATA3, SRL, CAMK2B, CSRNP3, NDST4, NDUFB11,
CCL17, TRIM67, DMP1, LRRC26, PCDHAC2, AVPR1B, MVK, CASQ2, RIPPLY2, OR6J1, AGT, PPARGC1B, ERCC6L2, MAGEB16, SPHKAP, TRIM50, NYX, TCAF2, GNG12, OR10G3, C2CD4A, GATA2, NT5C1B, KIF1C, ALPG,
OR52E5, PLAAT2, IQGAP3, CNDP1, DCT, PRAF2, ANKRD55, GIMAP4, AREG, DLX3, OR51L1, BEST3, ANKRD62, RGPD3, CHRNA6, SMIM38, DENND1A, NPNT, ASB18, PCDHGA12, PPP3CB, ZNF366, CEBPA, TICAM1, FAM25A,
GGTA1, PLEKHS1, NPHS2, DYNAP, NUDT17, TRPC7, AMBP, FNDC8, TH, GOLGA7B, CPHXL, OR13A1, FNDC9, C19orf38, PRR27, OR9A4, APOBEC3H, CYP27B1, SEPTIN12, GNAZ, LCT, TTLL5, EGR2, PDGFB, CA5A,
MAN2A1, CCNA1, LOC124903372, TOPAZ1, FBXO3, NAGLU, HMX1, LAPTM5, IL31RA, TAF9B, MYH6, PIP5KL1, TMEM238L, PDE10A, AKR1C8, CLCNKA, FOXM1, ADPRH, HUS1B, EDN2, KCNK3, EFCAB14, A4GNT, TSPAN5, CD34,
CDC50B, GAL3ST2, OGFRL1, LBHD1, CDKN2C, ILDR2, ISM2, FABP1, OR1L8, CD226, IBSP, NMUR2, IMPG1, CAPN9, CABS1, BOK, MAGIX, BSND, SLC22A7, KCNRG, SNUPN, DQX1, LY6G6C, PFKFB1, TAS2R31,
EOMES, CYSLTR1, FOXP3, C9orf152, PEAR1, COL20A1, HTR1A, SCAMP4, PATE4, RGS8, RNF148, C20orf96, IL17B, GPRASP1, H3C3, OR10AG1, TAL1, ZPLD1, TCEA3, TMEM132E, KRT15, AP3M2, JOSD1, PAX6, CLCA1,
NRN1, ANKRD7, PAGE4, TTC16, SLC7A4, TRPV5, CIDEA, AVEN, TTC9B, MT1M, MLN, SIGLEC16, SOX7, KRT27, MYBPHL, BCAS1, SPINK4, HIC1, NIPAL4, ENTPD8, ISLR2, TAF1B, SPRR2A, RBM20, OR2J2,
ATP6V0D2, CELA3A, GH2, HLX, LTK, ERICH3, KCNN4, MED6, MSLN, IDI2, ITGA10, NDP, PLA1A, KLHL41, HNRNPC, KCNJ10, MIA, HEG1, LRFN1, C11orf87, PIK3C3
